Gene set: Simvastatin-1200 mg/kg in Corn Oil-Rat-Liver-1d
Species: Rattus norvegicus
Database: Enrichr library DrugMatrix
Set type: genes differentially expressed in rat or human cells and tissues after a compound
Resource: https://ntp.niehs.nih.gov/drugmatrix/

Up-regulated or higher (250):
Echdc1, Fasn, Gk, Ibsp, Atp6ap2, Insyn1, Slc25a30, Plekhb1, Cidea, Ptprj, Hmgn1, Tmem97, Tmt1a, Ifrd1, C5h1orf210, Havcr1, Pex19, Adh1c, Ppp2ca, Rab6a, Calm2, C5h1orf50, Mrfap1, Hnrnpm, Hadh,
Sesn1, Pnpla2, Itih4, Mtus1, Ndufb7, Egln1, Rsl1d1, Ephx2, Herpud1, Idi1, Fabp7, Cavin3, Tln2, Pip4p1, Lias, Acox1, Aig1, Cops4, Ctsf, Vnn1, Decr1, Cast, Tbca, Asic3, Rps17,
Rbis, Ncl-ps1, Tfg, Glyatl2, Rbbp7, Ghdc, Cr1l, Stat3, Secisbp2l, Mfsd2a, Sephs2, Fahd2a, Nudt7, Shmt2, Tacr1, Hmgcr, Stmn1, Pex5, Vps51, Akr1d1, Rdh11, Ndufa3, Reep6, Mvd, Psma5,
Ccng1, Svip, Scarb1, Mrps5, Cyp8b1, Kcna2, Fads2, H1f0, Mrnip, Hsd17b7, Katnbl1, Bex3, Fads1, Stap2, Samm50, Nsdhl, Rras, Cpt1a, Acly, Pmvk, Hsd17b2, Perp, Chpt1, Spon2, Ldhal1,
Gbe1, Mbl1, Nme2, Sub1, Dhdds, Vrk3, RGD1565157, Acaa1b, Hadhb, Pitpnb, Acsl4, Acaa2, Comt, Pnp, Copz1, Plin3, Bckdk, Iars1, Aldh3a2, Apoe, Pdk4, Acsl3, Cdkn3, Sorbs1, Dstn,
Fth1, Hrg, Ebp, Tuba1b, Fetub, Pold4, Rnf130, Crat, Rpsa, Sult1e1, Sult1b1, Ldlr, Txnip, Fabp1, Me1, Acadvl, Npc2, Pgp, Eef2, Churc1, Acss2, Pcbp1, Acadl, Acbd6, Eif2ak4,
Elovl6, Tmem254, Rbm8a, Mvk, Ilk, Orm1, Dram2, Col4a1, Nsa2, Mpnd, Tmem14c, Rabep1, Abhd6, Vps33b, Adtrp, Ca3, Fdft1, Aacs, Hspb8, Rpl23, Nfe2, Gng13, LOC364802, Ube2f, Yars1,
Eif2s2, Cdv3l1, Zfp36l2, Epcam, Apoa1, Hspa8, Gadd45a, Cpt2, Ntmt1, Vdac3, Rps19, Pon1, Icam1, Inmt, Ldha, Cyp3a23-3a1, Pxmp4, Hacl1, Mgmt, Lactb2, Fbxw5, Psma4, Trnt1, Msmo1, Psmd4,
Fam98a, Psmd5, Cyb5b, Coq7, Ccdc28a, Ehhadh, Anapc2, Slc3a2, Tmem11, Dpys, Rai14, Sptbn1, Arl2bp, Canx, Hsd17b10, Psmd13, Pgrmc2, LOC120102456, Ppcs, Gars1, Slc4a4, Stard10, Lss, Txn1, Commd6,
Immt, Vkorc1, Anpep, Pigr, Pgap6, Mrps27, Cd8b, As3mt, Hspe1, Wdr13, Erlin1, Bri3, Nr1i2, Tprg1l, Sqle, Slc38a4, Slc7a12, Hsd3b7, Selenoh, Fam111a, Rps8, Gsta3, Sc5d, Acat1, Sar1b

Down-regulated or lower (350):
Gstm1, Gls2, Sdc2, Selenow, Hal, Abat, Reln, Polg2, Nlgn2, Slc10a1, Dhrs3, Pole4, Acp2, Uso1, Cxcl12, Cmc1, Nfe2l2, Cisd1, Rpl39, Baat, C5l1, Tmed10, Gckr, Rpl12, Rnase4,
Agl, Ugt2b15, G6pc1, Serpind1, Ndufb10, Upb1, Hhex, Serp1, Plrg1, Rps3a, Pah, Tmem256, Marchf6, Gclc, Slc27a2, Ccl6, Lage3, Map2k5, Itih3, C18h18orf32, Rab38, Plaat3, Cpb2, Glod5, Ethe1,
Abcc6, Ugp2, Sparc, Insig2, Lipc, Nqo1, Rpl10, Npm1, Rarres2, Hp, Rpl6, Dpyd, Mpc1, F10, Prdx1, Psmb3, Haao, Rpl10a, Serpina3m, Msrb1, Nipsnap1, Rps15, Osgin1, Abcc2, Htra1,
Znrf1, Ces1e, Pecr, Apcs, Ppp1r3c, Pdia5, Ppa1, Cyp2c22, Csrp1, G0s2, Hprt1, HSD3B, Uox, Slc34a2, CES5, Csad, Oaf, Akr7a3, Bkgd, Srd5a1, Ddc, Cideb, Cyp2e1, Inhbe, Snrnp25,
Carhsp1, Rnf5, Slc66a2, Nipsnap3a, Echs1, Tnf, Khk, Cmpk1, Fbp1, Urah, Azgp1, Hao2, LOC100125365, Tcp1, Tram1, Cth, Atp5po, Ftcd, Sod2, Fcna, Vtn, Sdf2l1, Prodh1, Phlda3, Alad,
Maob, Qprt, Eci3, Mrps24, Nr0b2, Dio1, Apoa2, Gc, Cdc50a, Serpina3n, Timm23, Zfp36l1, Hebp1, Lypla1, Gadd45gip1, Ivd, Adi1, Cyb5a, Fbxo9, Slc39a8, Mst1, Scp2, C3, Arf5, Pabir1,
Pemt, Napa, Mtch2, Slco1a1, Serping1, Ces1c, Acy1, Cd302, Gjb1, Rnf8, Tpt1, Pdlim1, Adora3, C1qc, Ang, Nr1h3, Gsta2, Tmed9, Mcee, Pgam1, Srsf5, RT1-Da, Id3, Gstt3, Abcb11,
Tmed7, Retsat, Pnrc1, Aadac, Bckdhb, Slc25a3, Pkdcc, Dab2ip, Rps11, LOC120101643, Grhpr, Crym, RGD1564906, Hsd17b6, Avpr1a, Tmem176a, Ccdc47, Dnase1l3, Tst, Dcxr, C13h1orf115, Gnpnat1, P4hb, Tars1, Bmal1,
Tsku, Bsg, Gnmt, Fkbp11, Klkb1, Sdhb, Yipf1, Spp2, Mtarc2, Kynu, Apoc1, Cd74, Proc, Tmem205, Uqcrh, Sec63, Naxd, Atp5mc1, Cox5a, Cyp4f6, Psme1, Aspg, Nt5e, LOC685548, Clp1,
Tat, Cyp1a2, Dynlt3, Pdia3, Nedd8, Sumo3, Mrpl16, Swi5, C1qb, Ephx1, Nit2, Dmgdh, Mif, Slc22a7, Prdx4, Smpd1, Apoa5, C1qa, Popdc2, Rps6, Sult2a1, Cdh17, Akr1a1, Cxxc5, Prodh2,
Abca8a, Dhrs1, Pxmp2, Crem, Pts, Lcat, Cfi, Hmga2, Tent2, Dhtkd1, Serpina10, Pbld1, Nrep, Smad5, Cbs, Cpq, Grpel1, LOC302085, Papss2, Gck, Mdh2, Ier2, Selenop, Cops9, Stac3,
Id2, Amacr, Slc22a1, Ssr3, Prph, Eif4g2, Coq10a, Phb2, Ctsc, Cyp2c11, Psmb7, Plg, Kmo, Abhd14b, Cd36, Cyp2a2, SULT1C1, Mrps16, Rbp1, Cyp7a1, Psmb10, Rpl29, Psmg1, Rida, Ndufa5,
Mrpl15, Mtarc1, C1qbp, Asgr2, Tsc22d1, Rhot1, Serpina3c, C4bpa, Psma1, Mrps12, Alcam, Fgb, Ahcy, Sert1, Cycs, Ppp4r3a, Cd1d1, Lhpp, Stmp1, Cyp2c6, Cdo1, Cox19, Lamtor1, Pgk1, Akr1c14,
Dgat2, Gdi2, Atp5pb, Tyrobp, Abcb6, Ssna1, Pdia4, Gldc, Gamt, Pttg1ip, Rnls, Spcs3, Gsr, Cyp2f4, Cyp3a18, Ssr2, RGD1561181, Emc3, Slc40a1, Tmed2, Hacd2, Macrod1, Pck1, Ndufb8, Otc
